# BRD-A76490030_2-[(chloroacetyl)(3,4-dimethylphenyl)amino]-N-cyclohexyl-2-pyridin-3-ylacetamide_PC3_24.0_h_10.0_um

Organism: Homo sapiens
Source: Harmonizome dataset LINCS L1000 CMAP Signatures of Differentially Expressed Genes for Small Molecules
Set type: small molecule perturbation
Association: gene-small molecule associations by differential expression of gene following small molecule perturbation
Measurement: gene expression by L1000 assay

Increased expression (78):
- 1060P11.3
- AARS1 (alanyl-tRNA synthetase 1)
- ABHD4 (abhydrolase domain containing 4, N-acyl phospholipase B)
- ADCY2 (adenylate cyclase 2)
- ASPN (asporin)
- ATF4 (activating transcription factor 4)
- ATP6V1C1 (ATPase H+ transporting V1 subunit C1)
- BMP7 (bone morphogenetic protein 7)
- CADM1 (cell adhesion molecule 1)
- CALML5 (calmodulin like 5)
- CARS1 (cysteinyl-tRNA synthetase 1)
- CBS (cystathionine beta-synthase)
- CD9 (CD9 molecule)
- CDKN1A (cyclin dependent kinase inhibitor 1A)
- CEBPG (CCAAT enhancer binding protein gamma)
- COL11A1 (collagen type XI alpha 1 chain)
- CPA3 (carboxypeptidase A3)
- DDIT3 (DNA damage inducible transcript 3)
- DDIT4 (DNA damage inducible transcript 4)
- DHRS7 (dehydrogenase/reductase 7)
- DNAJC6 (DnaJ heat shock protein family (Hsp40) member C6)
- DSC2 (desmocollin 2)
- DTNA (dystrobrevin alpha)
- EFS (embryonal Fyn-associated substrate)
- EGFR (epidermal growth factor receptor)
- ENTPD1 (ectonucleoside triphosphate diphosphohydrolase 1)
- EPHX1 (epoxide hydrolase 1)
- EPRS1 (glutamyl-prolyl-tRNA synthetase 1)
- FXYD6 (FXYD domain containing ion transport regulator 6)
- GAB2 (GRB2 associated binding protein 2)
- GADD45A (growth arrest and DNA damage inducible alpha)
- GAREM1 (GRB2 associated regulator of MAPK1 subtype 1)
- GREM1 (gremlin 1, DAN family BMP antagonist)
- GTPBP2 (GTP binding protein 2)
- HEPH (hephaestin)
- HMOX1 (heme oxygenase 1)
- HSPA1A (heat shock protein family A (Hsp70) member 1A)
- HSPA2 (heat shock protein family A (Hsp70) member 2)
- IFRD1 (interferon related developmental regulator 1)
- IGHM (immunoglobulin heavy constant mu)
- IGKV4-1 (immunoglobulin kappa variable 4-1)
- IRF9 (interferon regulatory factor 9)
- KRT6B (keratin 6B)
- LRP12 (LDL receptor related protein 12)
- MARCHF3 (membrane associated ring-CH-type finger 3)
- ME1 (malic enzyme 1)
- MFAP3L (microfibril associated protein 3 like)
- MMP1 (matrix metallopeptidase 1)
- MS4A12 (membrane spanning 4-domains A12)
- MT1M (metallothionein 1M)
- MTHFD2 (methylenetetrahydrofolate dehydrogenase (NADP+ dependent) 2, methenyltetrahydrofolate cyclohydrolase)
- MXI1 (MAX interactor 1, dimerization protein)
- NCOA3 (nuclear receptor coactivator 3)
- PCSK1N (proprotein convertase subtilisin/kexin type 1 inhibitor)
- PEG3 (paternally expressed 3)
- PELI1 (pellino E3 ubiquitin protein ligase 1)
- PHGDH (phosphoglycerate dehydrogenase)
- PLEKHB1 (pleckstrin homology domain containing B1)
- RGCC (regulator of cell cycle)
- RNASE1 (ribonuclease A family member 1, pancreatic)
- SARS1 (seryl-tRNA synthetase 1)
- SCRG1 (stimulator of chondrogenesis 1)
- SERINC5 (serine incorporator 5)
- SERTAD2 (SERTA domain containing 2)
- SH3BGR (SH3 domain binding glutamate rich protein)
- SIDT2 (SID1 transmembrane family member 2)
- SIK3 (SIK family kinase 3)
- SLC3A2 (solute carrier family 3 member 2)
- SLC48A1 (solute carrier family 48 member 1)
- SLC7A11 (solute carrier family 7 member 11)
- SPINK1 (serine peptidase inhibitor Kazal type 1)
- SQSTM1 (sequestosome 1)
- STAB1 (stabilin 1)
- UCHL1 (ubiquitin C-terminal hydrolase L1)
- VEGFA (vascular endothelial growth factor A)
- WDR45 (WD repeat domain 45)
- WNK1 (WNK lysine deficient protein kinase 1)
- ZSCAN18 (zinc finger and SCAN domain containing 18)

Decreased expression (205):
KIF20A, NRP1, SYNCRIP, AXL, STOM, SUV39H1, EHD1, PLK1, SERPINE1, CCL19, RARRES1, CENPF, PRSS23, G0S2, S100A4, SLC20A1, KIF14, PAIP1, SPDEF, TAGLN2, CNN3, C3, PSME1, ALCAM, PRKCD,
PLAT, CDKN3, SLC16A3, RHOB, HOXA10, ICMT, CCNB2, IGFBP4, RRM2, MCUB, CDK4, RGS2, SHCBP1, GPRC5A, UBE2C, AKAP12, HLTF, KPNA2, F2R, MYBL2, RIPK4, CPS1, NFKBIA, DCK, USP22,
NET1, GNG11, ARPC1B, HMMR, PTGES, CDKN2A, LUM, WFDC2, CEP55, LMNB1, CAV2, CDC25A, NIPSNAP1, TPX2, CCND1, MKI67, NCAPG2, ACAA1, CENPA, ARHGEF3, ADAMTS1, ARL6IP5, HPGD, TOP2A, POLE2,
AOX1, NDC80, CRYZ, STMN1, TSPAN4, PTTG1, NCAPG, DPYSL2, NNMT, ARHGDIB, TM4SF1, ASPM, NT5E, PRKAR2B, CCNG1, LIPA, GZMA, DLGAP5, TGFBR2, KIF11, PRKCH, CEACAM5, ARL6IP1, FAM3C, MMD,
TMEM14A, SEC23A, SLC1A1, MAD2L1, CA12, PLAAT4, CAV1, NR2F2, CTNNAL1, PXMP2, SERPINE2, MGLL, ELK3, CALD1, MYD88, ALOX5, NRIP1, UBE3C, PSCA, NEK2, TBC1D9, IGFBP2, CXCL1, MYOF, ITGA3,
ATP5MF, ACSF2, GTSE1, CDA, RACGAP1, TUBB, ECT2, LAPTM4B, ASRGL1, CDC25B, UGT2B28, SRSF2, DNAJC9, KIF2C, IL33, ALDH1A3, ACSL5, IGF1, GZMK, COL1A2, CTSC, S100A13, CTSH, NUSAP1, PBK,
SELENOW, IGFBP6, GPD1L, DUSP4, TWF2, MREG, LGALS3BP, PLAC8, TMEM243, CRYBG1, CFI, IFI16, TSPAN6, BST2, SMC4, IGFBP3, CAMK2N1, TYMS, CCNA2, GINS2, HOXB7, EZH2, DKK1, KRT7, DCPH1,
TRIP13, PRC1, PCLAF, ECI2, CILP, NBL1, BIRC5, ARPC1A, BASP1, ADIRF, EFEMP1, PAICS, ASF1B, MARCKSL1, SOX4, JPT1, LAMB1, PODXL, STX1A, TGM2, MET, EMP3, TSPAN13, CDK1, C7,
CKS2, BUB1, DDB2, LOXL1, ARHGAP29
